GSE241031_0_v_2_abemaciclib_human
Homo sapiens, Harmonizome dataset RummaGEO Drug Perturbation Signatures

control (biological replicate cell line ls8817 dedifferentiated liposarcoma tet fmdm2 vs (biological replicate cell line ls8817 dedifferentiated liposarcoma tet fmdm2 (RummaGEO, )

Study: GSE241031
Link: https://rummageo.com/term-search?q=GSE241031
Set type: drug perturbation
Association: gene-drug perturbation associations by differential expression of gene following drug perturbation
Measurement: gene expression by RNA-seq

Increased expression (104):
- ITGA10 (integrin subunit alpha 10)
- PCSK6 (proprotein convertase subtilisin/kexin type 6)
- SERPINI1 (serpin family I member 1)
- ITGA5 (integrin subunit alpha 5)
- ITIH3 (inter-alpha-trypsin inhibitor heavy chain 3)
- SRPK3 (SRSF protein kinase 3)
- PIK3R2 (phosphoinositide-3-kinase regulatory subunit 2)
- HLA-C (major histocompatibility complex, class I, C)
- PLCD4 (phospholipase C delta 4)
- ARHGAP22 (Rho GTPase activating protein 22)
- PCBP4 (poly(rC) binding protein 4)
- PKD1 (polycystin 1, transient receptor potential channel interacting)
- SLC38A10 (solute carrier family 38 member 10)
- EFEMP2 (EGF-like fibulin extracellular matrix protein 2)
- LIMS2 (LIM zinc finger domain containing 2)
- ADAMTS14 (ADAM metallopeptidase with thrombospondin type 1 motif 14)
- BFSP1 (beaded filament structural protein 1)
- NUTM2D (NUT family member 2D)
- HSD17B6 (hydroxysteroid 17-beta dehydrogenase 6)
- SYNPO (synaptopodin)
- VMAC (vimentin type intermediate filament associated coiled-coil protein)
- SYNPO2 (synaptopodin 2)
- LGALS3BP (galectin 3 binding protein)
- PHETA2 (PH domain containing endocytic trafficking adaptor 2)
- ACAA1 (acetyl-CoA acyltransferase 1)
- MMP2 (matrix metallopeptidase 2)
- GAA (alpha glucosidase)
- ZDHHC24 (zDHHC palmitoyltransferase 24)
- RGS3 (regulator of G protein signaling 3)
- KLHDC8B (kelch domain containing 8B)
- PLSCR3 (phospholipid scramblase 3)
- LOXL4 (lysyl oxidase like 4)
- BMP1 (bone morphogenetic protein 1)
- PPP6R2 (protein phosphatase 6 regulatory subunit 2)
- PICK1 (protein interacting with PRKCA 1)
- CTIF (cap binding complex dependent translation initiation factor)
- UNC13D (unc-13 homolog D)
- CIITA (class II major histocompatibility complex transactivator)
- ICAM3 (intercellular adhesion molecule 3)
- SH3BGRL (SH3 domain binding glutamate rich protein like)
- SELENOW (selenoprotein W)
- SLC4A3 (solute carrier family 4 member 3)
- PEX11B (peroxisomal biogenesis factor 11 beta)
- PKIG (cAMP-dependent protein kinase inhibitor gamma)
- COMT (catechol-O-methyltransferase)
- TAGLN (transgelin)
- ITM2B (integral membrane protein 2B)
- TRPM4 (transient receptor potential cation channel subfamily M member 4)
- CEMIP (cell migration inducing hyaluronidase 1)
- ZSWIM3 (zinc finger SWIM-type containing 3)
- SHC1 (SHC adaptor protein 1)
- CASP1 (caspase 1)
- CD81 (CD81 molecule)
- TMEM150A (transmembrane protein 150A)
- ANXA11 (annexin A11)
- MAST2 (microtubule associated serine/threonine kinase 2)
- NUPR1 (nuclear protein 1, transcriptional regulator)
- TRIM13 (tripartite motif containing 13)
- RRBP1 (ribosome binding protein 1)
- CPQ (carboxypeptidase Q)
- DLGAP4 (DLG associated protein 4)
- PLXNB2 (plexin B2)
- LMOD1 (leiomodin 1)
- AKR1A1 (aldo-keto reductase family 1 member A1)
- LDB2 (LIM domain binding 2)
- RHOC (ras homolog family member C)
- SIL1 (SIL1 nucleotide exchange factor)
- RNF146 (ring finger protein 146)
- RPS6KA2 (ribosomal protein S6 kinase A2)
- EMC10 (ER membrane protein complex subunit 10)
- RETSAT (retinol saturase)
- DCLK1 (doublecortin like kinase 1)
- NCKAP5L (NCK associated protein 5 like)
- IPO13 (importin 13)
- RBM5 (RNA binding motif protein 5)
- ETV7 (ETS variant transcription factor 7)
- CDC42EP1 (CDC42 effector protein 1)
- NCOR2 (nuclear receptor corepressor 2)
- NBPF11 (NBPF member 11)
- FAM234A (family with sequence similarity 234 member A)
- MXRA8 (matrix remodeling associated 8)
- LRRC9 (leucine rich repeat containing 9)
- GRN (granulin precursor)
- MYL9 (myosin light chain 9)
- DHRS3 (dehydrogenase/reductase 3)
- ZAP70 (zeta chain of T cell receptor associated protein kinase 70)
- TLL2 (tolloid like 2)
- P2RX1 (purinergic receptor P2X 1)
- CRYAB (crystallin alpha B)
- CYB5R3 (cytochrome b5 reductase 3)
- ZBTB47 (zinc finger and BTB domain containing 47)
- LHX4 (LIM homeobox 4)
- CSNK1D (casein kinase 1 delta)
- ACTA2 (actin alpha 2, smooth muscle)
- ROGDI (rogdi atypical leucine zipper)
- PHYHIP (phytanoyl-CoA 2-hydroxylase interacting protein)
- MXD4 (MAX dimerization protein 4)
- SYCP1 (synaptonemal complex protein 1)
- MST1R (macrophage stimulating 1 receptor)
- ARL8A (ARF like GTPase 8A)
- FAXDC2 (fatty acid hydroxylase domain containing 2)
- GCNA (germ cell nuclear acidic peptidase)
- DUSP22 (dual specificity phosphatase 22)
- MOV10 (Mov10 RNA helicase)

Decreased expression (212):
ADAMTS1, ADRB2, AFG2A, ANP32E, ARHGAP11A, ARHGAP19, ARK2N, ARL3, ARL5B, ARL6IP6, ASF1B, ASPM, ATF3, AURKB, BCL7A, BORA, BTG1, BTG3, BUB1, BUB1B, C3orf85, C5AR2, C9orf72, CCDC117, CCDC34,
CCDC7, CCNF, CCP110, CDCA2, CDKN3, CDPF1, CENPF, CEP43, CEP55, CETN3, CHMP1B, CKAP2L, CKS2, CNTF, COIL, CSRNP1, CTDSPL2, CXCL2, CXCL3, CXCL8, CYP4F11, DAW1, DEK, DEPDC1, DEPDC1B,
DHDDS, DUSP12, E2F2, EGR1, ELAVL2, ESPL1, EZH2, FAM76B, FBXO43, FOSB, FOSL2, FOXM1, FOXQ1, FSBP, GAS2L3, GCLM, GJD3, GK, GMEB1, GPR3, GPSM2, GUSB, H3-3B, HDGF, HMGB2,
HNRNPD, HP1BP3, HSF2, IER3, IL1B, IL20, IL6, ING1, IPPK, IRF2BP2, ITGB3BP, ITPRIP, KIF14, KIF2C, KIFC1, KLF6, KLF9, KNSTRN, KRT82, LBR, LIF, LRRC8C, LRRIQ3, MAFF, MARCHF7,
MCL1, MED30, MFSD2A, MINPP1, MKI67, MSX2, MYLIP, NAB1, NCAPD2, NEK2, NEURL1B, NFIL3, NFKBIA, NFKBIZ, NKX3-1, NR4A1, NR4A2, NR4A3, NRF1, NRG1, NSD2, NUDT21, NUDT5, NUF2, NUP58,
NUS1, NUSAP1, OSER1, OSR2, OTUD1, OTUD3, PAXIP1, PEG10, PHLDA1, PIGA, PIR, PLCL2, PMAIP1, PPP1R15A, PPP1R15B, PRC1, PSIP1, PSMA6, PTBP3, PTGER4, PTGS2, PTMA, PTP4A1, PURB, PXMP2,
RAD21, RBBP4, RBM15, RBM17, RGCC, RIPK2, RND3, RNF168, RPA3, RPGR, RPS6KA5, RSBN1L, RUMY1, RUMY2, RUMY3, RUMY4, SACK1D, SCML1, SDC1, SFXN1, SGK1, SGO2, SKA2, SLC10A7, SLC37A4,
SLC43A3, SLC4A8, SLCO4A1, SMC4, SNRNP48, SOCS5, SOWAHC, SP3, SP4, SPA17, SPAG5, SPRY2, STMN1, SUMO1, TAF9B, TBC1D31, TBXAS1, TIPARP, TMEM51, TMPO, TMX1, TNFAIP3, TRAPPC3L, TRDMT1, TRIB1,
UBE2V2, UQCC6, VASH2, VCF1, XAGE1A, ZDHHC20, ZFP36, ZFP36L1, ZFP42, ZNF143, ZNF22, ZNF695
